Organism: Homo sapiens
Source: Harmonizome dataset CM4AI KOLF21J CRISPRi Gene Perturbation Atlas
Set type: gene perturbation
Association: gene-gene perturbation associations by differential expression of gene A following perturbation of gene B
Measurement: gene expression by RNA-seq

Increased expression (240):
KLHL33, NANOS2, TMEM176B, PGAM4, UGT1A1, PEAR1, CSTL1, PAX5, FAM90A1, SIGLEC5, ASB10, SLC46A2, GPR55, EQTN, GGTLC2, IZUMO1, FRMD7, FFAR3, SLC22A11, RNF151, FOLR1, RHOXF2B, CSRP3, MYO7B, TUBB8,
UNC45B, RFPL3, SLC22A6, STEAP4, SPAG8, ERAP2, FGF3, KRTAP13-4, FCGR3B, DBH, CACNG3, ASCL2, TAS2R19, ATOH1, CRYGN, PTGFR, SFTPB, SFTPD, GNAT2, C9orf152, OR2AJ1, TMEM89, SPINK13, MUC22, HBD,
NLRP4, SPMAP1, PLPP4, CCN5, CCN6, ST6GALNAC2, LTB4R2, SLC2A2, SLC1A7, ABCC11, IFIT1B, DOK2, SPATA46, CPLANE2, ELOA2, TEX53, PRR20G, DPEP2NB, CPNE8-AS1, MDFIC2, H3C13, RHEX, GLYATL1B, SEPTIN12, H3-4,
SPATA22, KCND3, ZNF705D, ZIC4, GOLGA7B, CXCL16, MSX2, LOC107986837, HPR, AMBP, CHRD, TLE6, ZFP28, DMBX1, TLR7, BHLHA9, ASIC3, OOSP1, TSPO2, CLDN22, CDKN2A, CDSN, LSP1, PRRT4, KLRF1,
APOBEC4, MAP1LC3C, CCL22, BPIFB3, ERICH6B, ADAM2, CALHM1, SLC6A12, IL36R, PCDHGA3, VWA3A, BCO1, POU1F1, TAS2R50, CYP2A6, LYL1, ERICH4, GRIN1, PIK3IP1, CDC20B, CST7, EFCAB3, S100A14, SPATA31E1, CHI3L2,
PLA1A, KLK5, CTSF, UBXN10, CTRB1, ERVV-2, POU4F1, TM4SF19, ETV3L, AGXT, WNT2, OTOP2, CRHBP, B4GALNT1, SPATA25, HLA-DQA1, CTXN2, SPEF1, DLX1, ABCB1, ITGB7, RBM24, ANKRD55, CXorf58, SLC25A52,
TBC1D28, CD177, IFITM10, CSF3R, TAS2R43, LRRC31, FOXP3, GRAP2, ABCD2, ADGRF1, NAT14, LST1, HHIPL2, MAGEA12, TOPAZ1, NPAS4, PHOSPHO1, ZNF648, ZP2, AHSG, GPRC5D, ANGPTL3, ANGPTL7, OR1B1, TCF21,
MYLK4, CSAG3, LDLRAD2, NAPB, SNRPG, IGFBP4, NIPSNAP3B, ABHD17C, CHRNA6, NFXL1, FOXP2, GBX1, STXBP6, SERBP1, CLEC2D, TP53INP1, NMNAT3, FBXO45, CEP131, LPAR4, TMBIM6, SLC9A7, GAPDHS, CEBPE, OLAH,
NF1, CUL9, ZBTB4, GPR176, GOLGA6C, FRMPD2, GDPD4, GDPD3, SNPH, ADGRG1, VIL1, ACY3, CNTF, ZRANB3, ATP5IF1, GLIS1, ABCA12, PODXL, EDC4, RAD18, NOA1, COX7B, CDKL2, CHCHD6, BMAL2,
RAPGEF4, GRIN2A, PIGM, ZNF316, TNFRSF10C, GABRP, ZC3H12C, USP9X, PGGHG, CDV3, NANOGP8, NRBP1, CAND2, SRSF4, CREB3L4

Decreased expression (111):
MAP3K4-AS1, MTTP, SFXN3, GPR22, PCDH8, LCN12, ZBTB42, TMC3, GYS2, WFDC13, CLNK, FRMPD1, SLC51B, RNF222, COLGALT2, TNNI1, GFRA3, UBE2L5, CCNP, PTH1R, WDR64, PNPLA1, TIMD4, RBM47, LECT2,
STRIT1, C1orf162, CAPN13, SLC22A16, HTR6, SCN3B, KCNS1, AMN, RBM20, PCDH17, LMOD2, CRHR1, TFAP2E, AQP3, S100Z, NPIPB15, AKNAD1, TRABD2A, MSMP, LRRC43, EFCAB9, POU6F2, GRAMD1C, WASHC2A, RNF7,
PIWIL2, NRSN2, SOCS4, PNO1, MCCC1, CC2D1B, NECAB2, SLC2A1, CHUK, MYH14, FOXH1, PIH1D1, ABCB8, MRPL41, MCOLN1, PRCD, PCDHGA8, KRTCAP3, KCTD21, SYNGR1, PIGW, LGI4, FIBCD1, HCRTR1, LOC124902694,
HECTD1, SUPT7L, SF3B5, NFS1, ERBB4, AMT, SPTLC2, CCDC7, SEC14L5, SNX22, AGA-DT, NUDT21, LCK, SH2D5, METTL1, ANKS6, CAMK1D, GFUS, CHCHD5, MTR, CBX5, DTWD2, ZNF23, MLLT3, AK2,
LDHAL6A, NUP88, APLF, NUBP2, HS1BP3, GTF3C1, PPP1R8, RNF4, MXD1, MYO15B, RPL13

Gene list: RUNX3
runt-related transcription factor 3. This gene encodes a member of the runt domain-containing family of transcription factors. A heterodimer of this protein and a beta subunit forms a complex that binds to the core DNA sequence 5'-PYGPYGGT-3' found in a number of enhancers and promoters, and can either activate or suppress transcription. It also interacts with other transcription factors. It functions as a tumor suppressor, and the gene is frequently deleted or transcriptionally silenced in cancer. Multiple transcript variants encoding different isoforms have been found for this gene. [provided by RefSeq, Jul 2008] (NCBI Entrez Gene Database, 864)
